Organism: Homo sapiens
Source: PTMsigDB
Category: sites that change under a treatment, curated by PhosphoSitePlus

Proteins with sites that go up (4):
- EZR (ezrin): S66 up; PMID 12840026, 25301939, 26405038
- MAPK1 (mitogen-activated protein kinase 1): T185 up; Y187 up; PMID 12558965, 11959800, 17064352
- MAPK3 (mitogen-activated protein kinase 3): T202 up; Y204 up; PMID 12558965, 11959800, 17064352
- NOS3 (nitric oxide synthase 3): S1177 up; PMID 11397791, 15327994

Proteins with sites that go down (1):
- HSPB6 (heat shock protein family B (small) member 6): S16 down; PMID 12133854, 12716456

Signature: HISTAMINE
